# LBH

Organism: Homo sapiens
Source: Harmonizome dataset CM4AI KOLF21J CRISPRi Gene Perturbation Atlas
Set type: gene perturbation
Association: gene-gene perturbation associations by differential expression of gene A following perturbation of gene B
Measurement: gene expression by RNA-seq

limb bud and heart development.  (NCBI Entrez Gene Database, 81606)

Increased expression (235):
SLC6A18, AZGP1, C8orf48, MBD3L3, SLC22A13, MEI1, MSC, HECTD2, SPINT3, SLC23A1, ARHGEF15, TBX15, OR2B6, SOX14, EQTN, SLC6A1, MAP3K7CL, KLRK1, OR4F17, CELF6, FGL2, MGAM2, WNT3A, ZNF467, TRPV5,
NOTUM, SLC10A6, CCDC83, PODN, ANXA2R, ZC2HC1B, DCST1, VWC2L, ZNF396, ZNF648, HYOU1, CHRNA10, SLC22A6, LDHC, KCNIP3, KHDC3L, PSCA, OCSTAMP, DLL4, MISP, LRRC61, HLA-DRB5, VCX, ATP1A4, AHSG,
TENT5D, YIPF7, AVPR1A, STX11, NBPF10, DOK7, XKR3, TSPAN1, SPATA22, LY6H, TRPA1, OR10H1, GBP4, PTH1R, H2AC1, GARIN1A, CFAP141, CABCOCO1, CALHM5, CCN6, TENT5C, PNMA8B, ERVW-1, GIPC3, MS4A5,
UGT2A1, ELAVL4, RAET1G, LRRC8C-DT, PLVAP, PIGZ, LOX, CFHR5, TPBGL, SIX3, SIX6, ATP13A4, CAPN14, PCDHA7, GPR85, GPR83, TIMD4, OPN4, INSRR, FAM186A, SIM2, ZIC4, CXCL14, RHOXF2, SLFN11,
HAMP, SERPINI2, ENTPD8, PCDHGA3, DNTT, ZNF80, P2RX3, PCDHA11, TEX12, FAM209B, CLEC4C, SERINC4, RGS11, CERKL, GPR12, TSLP, CTAGE4, KRT222, CPSF4L, GLOD5, CFAP47, SAMD9, TEAD4, GBX1, CLEC18A,
PLA2G5, ADRA2A, GJC2, GOLGA8H, OR52N4, SLC36A3, ADCY4, SERPINB5, POU4F1, TG, DLX1, NT5C1B, MOG, MOK, CSF1R, ADAP1, TSPAN19, ITGAM, ITGBL1, DAND5, CD8B, PXT1, NPPA, ACKR1, EPN3,
RPIA, ASAH2, FGF17, GH1, OR2T12, GAL3ST2, DES, ZNF132, MMP12, VPS36, ARGFX, PPY, MC5R, TMEM132E, MYF6, FNDC8, FAM151A, RCBTB1, SEPTIN1, TEKT3, ZNF691, TM6SF2, SDR42E2, SMURF2, HESX1,
FOXRED1, NIBAN1, TXNRD3, DNAJC17, HSPB6, HIPK4, MUC20, OTX1, L3MBTL4, TFIP11, ZMIZ2, CCNA1, PDCL2, NSG2, SPARCL1, TRIM52, RALGPS2, IDO1, C2CD4D, PAG1, CRIP2, WDR37, PSMD14, FANCG, BRD9,
DUSP6, HK1, GOLGA8B, COMMD2, LRRFIP1, ICAM1, GALNT2, ADAM10, KLHL27, TICRR, M1AP, INTS12, AIF1, P2RY1, PPP1R13B, ERGIC3, GAL3ST1, LRRC75B, CD200, TSR2, SF3B5, AGBL3, ZFAND6, SIRT3, NFYC,
EXTL2, FDPS, FJX1, HMGN3, ADCY9, WDR45B, TIAM1, SEMA3C, PDZD4, ATP11A

Decreased expression (102):
CFAP144, MRPS24, CCDC3, CLVS2, APCDD1, CHD5, PLP2, OLFM3, CRACDL, SLC7A14, SRSF1, CXCL17, STKLD1, LHX1, NPB, MLN, WNK4, IRX3, PNLIPRP2, PPP1R3C, RAMP3, CD300A, MYO7A, MS4A4A, OR2AG1,
NPSR1, SFTPD, TMEM236, HLA-DPA1, TMC2, GSTT2, ZC3H4, FRAT1, CIROZ, ZNF835, SCNN1D, CEL, TRIM7, LOXHD1, C11orf42, INSL6, HNRNPU, DELE1, MPRIP, HS3ST1, KRI1, KDELR1, BORA, CNBD2, TMEM278,
CEMIP, RUSC1, APOBEC3B, FAT1, EI24, UBXN4, DDIT4, ITGA2B, SMTNL2, CDH1, SAP30BP, GLRB, SLIRP, SOX15, SHANK3, PDIK1L, ADGRB1, ACADS, HAUS6, CES2, GALNS, ARHGAP8, P4HTM, PFN1, ENGASE,
DYNLL1, GTF3C4, MXD3, CEACAM19, COX7A2L, PMAIP1, CAPNS1, BMAL1, HOGA1, IL17D, POLDIP2, POLM, XKR8, BASP1, TRMT5, TRAPPC6B, DCUN1D1, DCDC1, ZNF573, RAB12, RP1L1, CLK2, BCL2L10, CPN1, WDR26,
CNOT6, LYRM4
